# CPC011 VCAP 6H-mirtazepine-10.0

Organism: Homo sapiens
Source: Enrichr library LINCS L1000 Chem Pert
Set type: genes differentially expressed after treatment with a drug or compound
Resource: https://clue.io/

Up-regulated or higher (19):
- AKAP13 (A-kinase anchoring protein 13)
- BAX (BCL2 associated X, apoptosis regulator)
- BSPRY (B-box and SPRY domain containing)
- CD84 (CD84 molecule)
- COBLL1 (cordon-bleu WH2 repeat protein like 1)
- CORO1A (coronin 1A)
- DAG1 (dystroglycan 1)
- EML3 (EMAP like 3)
- FASTKD2 (FASTK mitochondrial RNA regulator 2)
- GZMA (granzyme A)
- H2BC8 (H2B clustered histone 8)
- HGFAC (HGF activator)
- LINC00652 (long independently transcribed non-coding RNA 652)
- PLPP1 (phospholipid phosphatase 1)
- PMM2 (phosphomannomutase 2)
- TACC2 (transforming acidic coiled-coil containing protein 2)
- TNIP1 (TNFAIP3 interacting protein 1)
- URI1 (URI1 prefoldin like chaperone)
- VIPAS39 (VPS33B interacting protein, apical-basolateral polarity regulator, spe-39 homolog)

Down-regulated or lower (28):
KCNK7 HSPA13 DUSP7 EIF5A KRT84 CCDC91 BCL6 HBB ARHGAP33 CLEC7A ARHGAP32 ABCE1 SIGLEC8 BAZ2A TM4SF1 AKIRIN2-AS1 ABCC3 IKBKB CCDC144A IGF2BP2 CNOT8 AKR1C3 DNMT1 NRTN KYAT3
AKR1A1 SPICE1 GPRASP3
